Gene list: Intact pka phosphorylation negative, PMC6391403 (Table1)
Species: Homo sapiens
Database: Enrichr library Table Mining of CRISPR Studies
Study: PMC6391403
Set type: hits from tables of published CRISPR screens

Genes (9):
- AHNAK (AHNAK nucleoprotein)
- DEK (DEK proto-oncogene)
- HTATSF1 (HIV-1 Tat specific factor 1)
- LEO1 (LEO1 component of Paf1/RNA polymerase II complex)
- MASP2 (MBL associated serine protease 2)
- MSH6 (mutS homolog 6)
- MYL12B (myosin light chain 12B)
- PTPN13 (protein tyrosine phosphatase non-receptor type 13)
- TJP1 (tight junction protein 1)
